# Rrbs Pcos Hippocampus Rats GSE154274 1

Organism: Homo sapiens
Source: Enrichr library RNAseq Automatic GEO Signatures Human
Set type: genes differentially expressed between conditions of a GEO RNA-seq study

Up-regulated or higher (250):
SEPTIN6, NUBP1, RRAS2, XAGE2, NECTIN3, CISD2, PLEKHG6, LDHD, SLC30A2, IRF1, DNAJC1, GABRR1, RNGTT, TMEM168, KIAA0319, NUP50, CD55, ST3GAL3, CYB5R1, ECH1, ATRAID, POGLUT3, ANXA6, TP53I13, XRRA1,
FRMPD1, ADORA1, RPS2P55, STRA6, POP4, MINPP1, TLCD1, GDA, ARPC5, PDGFRL, EMP2, CREBL2, SYT12, DAZAP2, RECQL5, HSPBAP1, PSMD13, IFI30, TCHH, THOP1, PMS2, ZG16, PSMB6, LGALS16, JHY,
ARFIP1, OSER1, TYW1B, CTD-3214H19.4, SOD1, CHMP2B, RASGEF1A, SEPTIN3, EPB41L4B, HTR1D, FXYD5, GRIP1, TBC1D3L, ST3GAL6, CLDN23, AC108938.5, PCP4L1, ARL6IP4, RBCK1, CH507-9B2.3, GPATCH1, LRATD2, COX17, HMG20B, RMDN3,
NEU1, MAD2L2, TMEM140, ERVFRD-1, AC093838.4, MNMIP1, PTPN3, ZC2HC1A, FXYD3, SULT2B1, LAPTM4A, ORMDL3, ADPRH, LMO2, CATIP, PPY2P, NRBF2, LITAF, MAPK8IP2, H2AC6, GBP3, PRPF40B, CCNQ, LGALS13, C1DP1,
HSD17B1, MRPL54, ADK, FUCA2, USP27X, EDF1, APMAP, DUSP23, TC2N, EML2, BBOX1, DEPDC1B, ZFAND2A, CNPY2, ARFRP1, SLC3A2, AC005176.2, SLC39A7, SMIM7, EIF4A3, EMC7, MKRN3, DNASE1L3, CITED4, PSG2,
GFUS, ZNF91, GSDMD, RASGRP1, CASP3, HMGCL, SLC25A11, AC009950.1, SMDT1, LURAP1, HSP90B1, TXNRD1, GPAA1P2, NDUFV2, PTGES2, RNF103-CHMP3, IL13RA2, PDHA1, MEPE, PNKP, PPY, ECEL1P1, PSG8, POMGNT1, OPN3,
LY6K, TMX4, ANGPTL4, C2orf72, THNSL2, TMEM141, TSTD1, NEDD4L, MORN3, ARMCX7P, CREG1, TIGD2, SLC7A1, APOL2, CHCHD10, MAP7D3, GABARAP, RBX1, SLC16A3, CYB561D2, SPAG7, SVBP, TEN1, METRNL, TMEM139,
FAT2, COX7A2L, B3GNT7, ANKDD1A, HTATIP2, PIP5KL1, TRGC2, LOC102724594, PPP1R14B, RAB4B, MMD, TUSC3, DNAJC25-GNG10, H2BC5, TMEM40, DDX28, SLC49A4, MORC4, EOLA1, PTTG1IP, PSG5, SYNGR3, TKT, IL10RB, PRKCZ,
MIEF2, ACOXL, ARHGAP17, EFHD2, PSMC5, NUCB2, RRAGD, ZNF554, GDPD1, CRYBG2, RHOV, PCDHGB5, APOL1, CH507-9B2.5, PSMB1, MRPS15, ENTPD1, CD99P1, HM13, LAMB3, EIF3C, MYBPH, OSCP1, KIF22, KCTD17,
GLRX5, ARL4C, UPP1, BORCS7, SH2D5, ETFDH, GSTA3, H1-2, MAP1LC3B, SURF1, LMAN2, NDUFS8, PGBD3, NOP53, NDUFA13, CHCHD1, RP11-1223D19.1, INO80C, IFRD1, LGMN, ARL5A, CAPN12, BET1, MSRB2, CCDC97

Down-regulated or lower (250):
CAV2, AFAP1L1, NACC2, LMCD1, ADCY9, SULF2, SEMA6B, EPPK1, SNAI2, DCHS1, CASQ1, INPP5D, DZIP1, PRKAB2, SULT1A2, HSPA1A, COL14A1, CMKLR1, P2RY14, ITPKB, TGFB2, LURAP1L, ANKRD36C, GPRC5B, IGFBP5,
CLEC7A, NGF, PDIA2, CH17-5A7.1, MBNL1, PREX2, SYTL2, DLC1, TNFRSF10B, SASH1, GTF2H2C, CRTAP, APLNR, SPTBN1, AARD, ZIM2, CASZ1, SPON1, ACADM, TNFRSF19, PLXNA4, CRMP1, NHSL2, DGKH, IRS1,
PDE3A, IDO1, NOL4L, VANGL1, MMP16, PIP, STX2, SLC2A10, TTYH3, INKA2, HTRA3, TCF4, MSN, A4GALT, RGS5, HMCN1, HYAL2, SOBP, IL18R1, RAPGEF5, ARHGAP24, NIPA1, EDNRA, LRRC37A16P, GPR180,
EDNRB, RPL21P75, HSPA2, SPARCL1, NOX4, SYTL5, THBS1, LASP1, VCAN, SELENOW, PTPRD, GPR161, SCD, MPDZ, IKBIP, MAPK12, GUCY1A1, IL33R, MCF2L, MAP4K4, PDE8B, ITPR2, EHD2, CPEB2, NPR2,
GSTM3, CAMK2D, AVIL, KIRREL1, ZNF532, KIAA0408, GLT8D2, SLC22A23, SLC7A6, RBM20, PDGFD, SEMA3A, SKI, HEMK2, PTPN20, RNFT1, LOXL2, SPRY1, MYO5C, MAML3, IRAK3, ZBTB20, PTK7, GLS, PLAGL1,
PATJ, NAV3, RYR2, IRAG1, EPS8, MEGF8, DPT, BMERB1, SMAD1, GSPT2, GPM6B, ATP8B2, CD248, CICP14, PDE4D, SLC46A3, PHLDA1, FILIP1L, LRP12, ANKRD1, IGF2BP1, PHF19, PDE4B, ITGA1, FAS,
AXIN2, ATP11B, NES, CD82, SLC5A3, SLIT3, PTPRB, DGKD, TRPV2, KMT2A, LYST, ARL10, RBPMS2, EXT1, RAB23, RP11-488L18.4, LBR, NNMT, CPEB1, CDK14, GATD3, PCDH17, AC013461.1, NDNF, CD109,
PXDN, LPAR1, ZEB1, TBX18, KLF6, SH3D19, PTGER2, AC004231.7, MRO, LAPTM4B, SGK3, ANKRD50, WIPF1, TUBE1, ATP2B4, MAP3K7CL, MSRB3, RUFY3, IP6K3, NOTCH3, VCL, CD276, ADAM9, FMNL3, EPHA3,
NUTM2E, PRSS23, COL5A2, ZNF35, PTPRT, FBLN2, CAVIN2, MANBA, SDC2, LRRC3, MDN1, RBFOX2, PLOD2, PLGLB2, SEMA3C, EMP1, GSTM4, CSNK1A1P1, MCAM, CDC42BPA, SAMD4A, MARK4, LDLRAD4, HIP1, PPM1F,
ACTN1, DST, ST6GALNAC1, ASAP2, ATP1A2, INPP4B, WASF3, ARAP2, GAS1, ITGA2, MAP1A, PRKAR2A, RP11-460E7.8, ATXN1, AGRN, TM7SF3, PDE1C, SYT11, KLHL38, SACS, FYCO1, TOR4A, ELOVL2, EIF4G3, RIC3

Study: GSE154274
